Organism: Homo sapiens
Source: Harmonizome dataset Tahoe Therapeutics Tahoe 100M Perturbation Atlas
Set type: drug perturbation
Association: gene-drug perturbation associations by differential expression of gene following drug perturbation
Measurement: gene expression by RNA-seq

Increased expression (100):
IGFBP3 FTH1 VEGFA GRB10 ABCA1 AKAP12 ATP13A3 VMP1 BTG1 EEF2 NGLY1 PTPN12 RNF145 ZEB2 KDM3A COPA ITCH FAM20C BHLHE40 STRN3 PABPC1 WAC SIK3 RBPJ SETD5
HSP90AB1 P4HB ZFAND3 MEF2A SREBF2 TRIO CNOT2 ANKRD11 TMSB10 VIM ANXA2 PID1 HERC4 MARS1 MRPS6 UBR4 PPP2R2A TRPC4AP RAB6A NFAT5 CALR DOCK5 NPC1 PICALM UBA6
ITPR1 SRRM2 SPRED2 PDIA6 SEC23A EIF3B MMAB RICTOR UBE2H AAK1 RABGEF1 PRRC2C OXSR1 MARCHF6 LRRFIP2 SMURF1 EPS8 USP3 PIK3C2A PTPRF RALA GLCCI1 ZFC3H1 ABI1 MON2
RAP1B RUNX2 KANSL1 YTHDC1 MATR3 NPEPPS YME1L1 AOPEP TP53BP1 POU2F1 RASSF8 PJA2 CHD1 DLG1 SMAD4 MLPH BIRC6 PPFIA1 EIF3E SMURF2 ADD3 GOLPH3 HILPDA OGA ELP2

Decreased expression (100):
GAPDH, PDE4D, HSP90B1, EFNA5, SMAD3, ELL2, NDRG1, MT2A, ITGA2, IMMP2L, NAMPT, ASPH, NRG1, RPS2, RBMS3, FNDC3B, USP34, CDCP1, MAGI2, RAD51B, STAT1, CD44, ATXN1, DPYD, HSPA5,
MAML2, CDH13, NCOA7, SERPINE1, TBC1D5, ANTXR2, TFPI2, TXNRD1, ALCAM, SAMD9, INPP4B, EDIL3, SOD2, SIPA1L1, GFPT2, NFKBIZ, YBX3, DDX60L, GPC6, MYCBP2, ECE1, PHLDA1, ZBTB20, IFIH1, FER,
IFI44L, SLFN5, AGAP1, MCL1, PARP14, MTSS1, DST, PKM, MYO10, ABL2, RPS12, LRMDA, CDK6, CCSER1, IL6ST, ETV6, ZSWIM6, PNPT1, SDK1, LPP, HMGA1, IFI44, EIF4G2, LRP1B, RPLP1,
CD55, CXCL8, ERRFI1, IFI6, RIGI, NIPBL, SYT1, RPS8, PLOD2, MBD5, BCAS3, TM4SF1, UGP2, KIAA1328, PITPNC1, UBE2E2, GNGT1, WDPCP, ZNF638, CACNA2D3, TTC28, BASP1, EIF2AK2, ACTR2, RPL32

Gene set: Methyl aminolevulinate (hydrochloride)_NCI-H1792
Methyl aminolevulinate (hydrochloride) perturbation in NCI-H1792 cell line (Tahoe Therapeutics)
